Set: CRCGN012_HEPG2_24H:F24
Species: Homo sapiens
Database: Harmonizome dataset Carcinogenome Chemical Perturbation Carcinogenicity Signatures
Description: c.i. acid red 114 1.26 um perturbation at 24 h in HEPG2 (Carcinogenome)
Set type: small molecule perturbation
Association: gene-small molecule perturbation associations by differential expression of gene following small molecule perturbation
Measurement: gene expression by L1000 assay

Increased expression (27):
- LCN2 (lipocalin 2)
- E2F2 (E2F transcription factor 2)
- INPP4B (inositol polyphosphate-4-phosphatase type II B)
- MYLK (myosin light chain kinase)
- RPL39L (ribosomal protein L39 like)
- GPER1 (G protein-coupled estrogen receptor 1)
- ADRB2 (adrenoceptor beta 2)
- NOTCH1 (notch receptor 1)
- MAPKAPK5 (MAPK activated protein kinase 5)
- KCNK1 (potassium two pore domain channel subfamily K member 1)
- CCL2 (C-C motif chemokine ligand 2)
- LOC122526780 (uncharacterized LOC122526780)
- ABHD6 (abhydrolase domain containing 6, acylglycerol lipase)
- SNAP25 (synaptosome associated protein 25)
- LPAR2 (lysophosphatidic acid receptor 2)
- FPGS (folylpolyglutamate synthase)
- CCNH (cyclin H)
- GPATCH8 (G-patch domain containing 8)
- JADE2 (jade family PHD finger 2)
- NENF (neudesin neurotrophic factor)
- DYRK3 (dual specificity tyrosine phosphorylation regulated kinase 3)
- TIAM1 (TIAM Rac1 associated GEF 1)
- PCNA (proliferating cell nuclear antigen)
- FAM168B (family with sequence similarity 168 member B)
- STXBP2 (syntaxin binding protein 2)
- CLTC (clathrin heavy chain)
- BAHCC1 (BAH domain and coiled-coil containing 1)

Decreased expression (19):
- IARS2 (isoleucyl-tRNA synthetase 2, mitochondrial)
- ZNF586 (zinc finger protein 586)
- CNDP2 (carnosine dipeptidase 2)
- HERPUD1 (homocysteine inducible ER protein with ubiquitin like domain 1)
- OXA1L (OXA1L mitochondrial inner membrane insertase)
- EGF (epidermal growth factor)
- FGFR4 (fibroblast growth factor receptor 4)
- MAPK13 (mitogen-activated protein kinase 13)
- SCAND1 (SCAN domain containing 1)
- RALA (RAS like proto-oncogene A)
- TSEN2 (tRNA splicing endonuclease subunit 2)
- TRIM5 (tripartite motif containing 5)
- PHACTR4 (phosphatase and actin regulator 4)
- PPIB (peptidylprolyl isomerase B)
- BBS7 (Bardet-Biedl syndrome 7)
- DDIT4 (DNA damage inducible transcript 4)
- ASB8 (ankyrin repeat and SOCS box containing 8)
- SUPV3L1 (Suv3 like RNA helicase)
- MAGT1 (magnesium transporter 1)
